Organism: Homo sapiens
Source: Enrichr library LINCS L1000 Chem Pert
Set type: genes differentially expressed after treatment with a drug or compound
Resource: https://clue.io/

Up-regulated or higher (112):
- ACKR3 (atypical chemokine receptor 3)
- ARHGAP29 (Rho GTPase activating protein 29)
- ARID4B (AT-rich interaction domain 4B)
- ATF3 (activating transcription factor 3)
- ATP6V0D1 (ATPase H+ transporting V0 subunit d1)
- BAMBI (BMP and activin membrane bound inhibitor)
- BCL3 (BCL3 transcription coactivator)
- BMP2 (bone morphogenetic protein 2)
- CA2 (carbonic anhydrase 2)
- CAP1 (cyclase associated actin cytoskeleton regulatory protein 1)
- CASP1 (caspase 1)
- CCDC85B (coiled-coil domain containing 85B)
- CCN1 (cellular communication network factor 1)
- CCND3 (cyclin D3)
- CD24 (CD24 molecule)
- CD55 (CD55 molecule (Cromer blood group))
- CDK19 (cyclin dependent kinase 19)
- CDKN1A (cyclin dependent kinase inhibitor 1A)
- CITED2 (Cbp/p300 interacting transactivator with ED-rich tail 2)
- CLCA1 (chloride channel accessory 1)
- CLDN3 (claudin 3)
- CLDND1 (claudin domain containing 1)
- CLGN (calmegin)
- CSNK1A1 (casein kinase 1 alpha 1)
- CSRP1 (cysteine and glycine rich protein 1)
- CXCL14 (C-X-C motif chemokine ligand 14)
- CXCL3 (C-X-C motif chemokine ligand 3)
- CXCL5 (C-X-C motif chemokine ligand 5)
- CYFIP2 (cytoplasmic FMR1 interacting protein 2)
- CYLD (CYLD lysine 63 deubiquitinase)
- DACH1 (dachshund family transcription factor 1)
- DNAJC1 (DnaJ heat shock protein family (Hsp40) member C1)
- DNAJC12 (DnaJ heat shock protein family (Hsp40) member C12)
- DNAJC6 (DnaJ heat shock protein family (Hsp40) member C6)
- DRAP1 (DR1 associated protein 1)
- DYRK3 (dual specificity tyrosine phosphorylation regulated kinase 3)
- EFNB2 (ephrin B2)
- ETV1 (ETS variant transcription factor 1)
- FADS3 (fatty acid desaturase 3)
- FOXO4 (forkhead box O4)
- FYN (FYN proto-oncogene, Src family tyrosine kinase)
- GAGE3
- GALNT6 (polypeptide N-acetylgalactosaminyltransferase 6)
- GATA3 (GATA binding protein 3)
- GLIPR1 (GLI pathogenesis related 1)
- GREM1 (gremlin 1, DAN family BMP antagonist)
- GRN (granulin precursor)
- H3C10 (H3 clustered histone 10)
- HLA-DQB1 (major histocompatibility complex, class II, DQ beta 1)
- ID2 (inhibitor of DNA binding 2)
- IFI6 (interferon alpha inducible protein 6)
- IGHM (immunoglobulin heavy constant mu)
- IMPA2 (inositol monophosphatase 2)
- JARID2 (jumonji and AT-rich interaction domain containing 2)
- KCNK1 (potassium two pore domain channel subfamily K member 1)
- KIF5C (kinesin family member 5C)
- KRT20 (keratin 20)
- LCP1 (lymphocyte cytosolic protein 1)
- LEPROTL1 (leptin receptor overlapping transcript like 1)
- LRRFIP1 (LRR binding FLII interacting protein 1)
- MAGEA3 (MAGE family member A3)
- MAGEA6 (MAGE family member A6)
- MALT1 (MALT1 paracaspase)
- MAN1A1 (mannosidase alpha class 1A member 1)
- MAN2B1 (mannosidase alpha class 2B member 1)
- MAP1LC3B (microtubule associated protein 1 light chain 3 beta)
- MAP7 (microtubule associated protein 7)
- MAPKAPK2 (MAPK activated protein kinase 2)
- MAPKAPK5 (MAPK activated protein kinase 5)
- MMD (monocyte to macrophage differentiation associated)
- NEBL (nebulette)
- NHERF1 (NHERF family PDZ scaffold protein 1)
- PALLD (palladin, cytoskeletal associated protein)
- PEG10 (paternally expressed 10)
- PLEKHB1 (pleckstrin homology domain containing B1)
- POLG2 (DNA polymerase gamma 2, accessory subunit)
- PRKAR2B (protein kinase cAMP-dependent type II regulatory subunit beta)
- PRKCB (protein kinase C beta)
- PROM1 (prominin 1)
- PTGS2 (prostaglandin-endoperoxide synthase 2)
- RAB29 (RAB29, member RAS oncogene family)
- RAB4A (RAB4A, member RAS oncogene family)
- RAP1GDS1 (Rap1 GTPase-GDP dissociation stimulator 1)
- RND3 (Rho family GTPase 3)
- SARAF (store-operated calcium entry associated regulatory factor)
- SELL (selectin L)
- SERPINI1 (serpin family I member 1)
- SGCE (sarcoglycan epsilon)
- SKAP2 (src kinase associated phosphoprotein 2)
- SKIC2 (SKI2 subunit of superkiller complex)
- SLC39A8 (solute carrier family 39 member 8)
- SPINK2 (serine peptidase inhibitor Kazal type 2)
- STK17A (serine/threonine kinase 17a)
- STX3 (syntaxin 3)
- TBPL1 (TATA-box binding protein like 1)
- TBX3 (T-box transcription factor 3)
- TCIM (transcriptional and immune response regulator)
- TMSB15A (thymosin beta 15A)
- TNC (tenascin C)
- TNFSF10 (TNF superfamily member 10)
- TOMM70 (translocase of outer mitochondrial membrane 70)
- TOX3 (TOX high mobility group box family member 3)
- TPD52 (tumor protein D52)
- TPD52L1 (TPD52 like 1)
- TPP1 (tripeptidyl peptidase 1)
- TSPAN13 (tetraspanin 13)
- TUBB2A (tubulin beta 2A class IIa)
- TUFT1 (tuftelin 1)
- TXNRD1 (thioredoxin reductase 1)
- VAT1 (vesicle amine transport 1)
- VPS37B (VPS37B subunit of ESCRT-I)
- XYLT1 (xylosyltransferase 1)

Down-regulated or lower (108):
- GCHFR (GTP cyclohydrolase I feedback regulator)
- N4BP2L2 (NEDD4 binding protein 2 like 2)
- GALNT12 (polypeptide N-acetylgalactosaminyltransferase 12)
- PTPN3 (protein tyrosine phosphatase non-receptor type 3)
- DUT (deoxyuridine triphosphatase)
- SLC2A10 (solute carrier family 2 member 10)
- KEAP1 (kelch like ECH associated protein 1)
- COMT (catechol-O-methyltransferase)
- HOXB7 (homeobox B7)
- EFEMP1 (EGF-like fibulin extracellular matrix protein 1)
- SPR (sepiapterin reductase)
- LOXL1 (lysyl oxidase like 1)
- NPEPL1 (aminopeptidase like 1)
- GPX7 (glutathione peroxidase 7)
- S100A2 (S100 calcium binding protein A2)
- DUSP2 (dual specificity phosphatase 2)
- SMYD2 (SET and MYND domain containing 2)
- DPYSL3 (dihydropyrimidinase like 3)
- COL11A1 (collagen type XI alpha 1 chain)
- FANCL (FA complementation group L)
- OBSL1 (obscurin like cytoskeletal adaptor 1)
- ATF5 (activating transcription factor 5)
- PTGIS (prostaglandin I2 synthase)
- SPARCL1 (SPARC like 1)
- AUTS2 (activator of transcription and developmental regulator AUTS2)
- RGCC (regulator of cell cycle)
- COL1A2 (collagen type I alpha 2 chain)
- RXYLT1 (ribitol xylosyltransferase 1)
- PPL (periplakin)
- COL3A1 (collagen type III alpha 1 chain)
- WDR7 (WD repeat domain 7)
- A2M (alpha-2-macroglobulin)
- ALDH3A1 (aldehyde dehydrogenase 3 family member A1)
- MPO (myeloperoxidase)
- KRT13 (keratin 13)
- TPSB2 (tryptase beta 2)
- ACAT2 (acetyl-CoA acetyltransferase 2)
- IGL (immunoglobulin lambda locus)
- ELANE (elastase, neutrophil expressed)
- SERPINF1 (serpin family F member 1)
- TEAD4 (TEA domain transcription factor 4)
- TNS3 (tensin 3)
- KIF14 (kinesin family member 14)
- JADE2 (jade family PHD finger 2)
- TPSAB1 (tryptase alpha/beta 1)
- KDM5D (lysine demethylase 5D)
- P4HTM (prolyl 4-hydroxylase, transmembrane)
- PLBD1 (phospholipase B domain containing 1)
- ZMYM2 (zinc finger MYM-type containing 2)
- IGF1 (insulin like growth factor 1)
- COL5A2 (collagen type V alpha 2 chain)
- PDLIM1 (PDZ and LIM domain 1)
- SLC5A3 (solute carrier family 5 member 3)
- ALDH5A1 (aldehyde dehydrogenase 5 family member A1)
- TLCD3A (TLC domain containing 3A)
- RPS4Y1 (ribosomal protein S4 Y-linked 1)
- TRIP13 (thyroid hormone receptor interactor 13)
- KRT18 (keratin 18)
- NES (nestin)
- GABRP (gamma-aminobutyric acid type A receptor subunit pi)
- SLC35F2 (solute carrier family 35 member F2)
- S100A7 (S100 calcium binding protein A7)
- CYP24A1 (cytochrome P450 family 24 subfamily A member 1)
- DNAJC9 (DnaJ heat shock protein family (Hsp40) member C9)
- SORBS3 (sorbin and SH3 domain containing 3)
- SFTPA2 (surfactant protein A2)
- KRT5 (keratin 5)
- RUFY3 (RUN and FYVE domain containing 3)
- THBS2 (thrombospondin 2)
- FRY (FRY microtubule binding protein)
- EFS (embryonal Fyn-associated substrate)
- EIF1AY (eukaryotic translation initiation factor 1A Y-linked)
- IGKC (immunoglobulin kappa constant)
- BHLHE41 (basic helix-loop-helix family member e41)
- NNT (nicotinamide nucleotide transhydrogenase)
- POLR2I (RNA polymerase II subunit I)
- KAT6B (lysine acetyltransferase 6B)
- ITGBL1 (integrin subunit beta like 1)
- GSAP (gamma-secretase activating protein)
- VTCN1 (V-set domain containing T cell activation inhibitor 1)
- FKBP11 (FKBP prolyl isomerase 11)
- SLC5A6 (solute carrier family 5 member 6)
- EPCAM (epithelial cell adhesion molecule)
- COPS7A (COP9 signalosome subunit 7A)
- ASPN (asporin)
- MXRA5 (matrix remodeling associated 5)
- MDK (midkine)
- SPRR3 (small proline rich protein 3)
- HMGB2 (high mobility group box 2)
- DLG5 (discs large MAGUK scaffold protein 5)
- KMO (kynurenine 3-monooxygenase)
- PLOD2 (procollagen-lysine,2-oxoglutarate 5-dioxygenase 2)
- ADI1 (acireductone dioxygenase 1)
- CIRBP (cold inducible RNA binding protein)
- MME (membrane metalloendopeptidase)
- TIMELESS (timeless circadian regulator)
- PON2 (paraoxonase 2)
- COL6A3 (collagen type VI alpha 3 chain)
- AZU1 (azurocidin 1)
- TACC2 (transforming acidic coiled-coil containing protein 2)
- CFH (complement factor H)
- MRPL57 (mitochondrial ribosomal protein L57)
- GOLM1 (golgi membrane protein 1)
- HSPH1 (heat shock protein family H (Hsp110) member 1)
- PCLAF (PCNA clamp associated factor)
- DDX3Y (DEAD-box helicase 3 Y-linked)
- PPIC (peptidylprolyl isomerase C)
- POLE2 (DNA polymerase epsilon 2, accessory subunit)

Gene list: LJP008 PC3 24H-belinostat-0.37
